# CPC001 HCC515 24H-zd 2079 hydrochloride-10.0

Organism: Homo sapiens
Source: Enrichr library LINCS L1000 Chem Pert
Set type: genes differentially expressed after treatment with a drug or compound
Resource: https://clue.io/

Up-regulated or higher (145):
MPZL1, FSD1, RPAIN, LOC100499177, WWOX, PSMF1, PCSK2, TSKU, HLA-DRA, TM4SF1, EPS8, PARM1, PTPN21, DTNA, ZNF33B, GRB7, TIMP3, PRR14, CCND2, ZNF10, PPFIBP2, PATJ, PLEKHA6, APMAP, MDN1,
LGR4, NRXN3, TGM2, ABI2, KERA, KDM4A, ARSD, IQSEC3, NPM1, NPRL3, TAF6, NPR2, OGFRL1, PCBD1, H2BC8, KRT19P2, MARS1, TBX10, GTPBP8, TM9SF1, PPIA, CCDC30, WSB1, KBTBD11, NRIP3,
UCP3, KAZN, GSAP, TCP11L1, P2RY2, MAB21L1, ICAM2, CPD, BRD3OS, NFKBIB, SFRP1, SEC63, NFIB, PMP22, SNX11, EI24, LY75, IDH3A, FAM234B, IGHM, KIF22, IL6ST, MPP3, NRXN2, LMX1B,
PLCE1, OGT, NOX1, ITPR1, TJAP1, IDUA, RTN3, CAST, MEAK7, CDK7, RIPOR1, RGS9, ANXA7, ABHD6, ITGA7, PIP4K2A, LMO4, HAVCR1, TOMM34, ASPN, PIP, GFUS, RELB, ITGB1BP1, TACR2,
PRPF18, YME1L1, CEP76, TGFBR2, CDC14B, MOG, EPHX2, ALG12, NPAS2, OCEL1, ACD, CLCNKB, BCL7C, PRKX, SOS2, P2RY13, BCLAF1, KLHL35, CXCR5, APOF, IGF1R, TAPBPL, DNMT1, PRR16, KLHL9,
TM6SF1, IGHMBP2, OSBPL7, TCP10L3, FZR1, ABCB6, RAB3GAP1, HSPA14, INO80B, NFKBIE, TBC1D1, CPOX, TAX1BP1, FERMT2, PNLIPRP2, DBI, IER3, NPR1, PGGT1B, IL16

Down-regulated or lower (71):
ASMT, ARPP19, HLF, ABCD1, C1orf159, ZNF287, ATPAF2, APOC4, SCARB1, AHNAK, IGFBP2, HADHB, ZNF862, CIB2, ARID1A, BCAT1, BABAM2, BEX4, HEBP1, ATP2C1, CASP10, ERBB3, YJU2, PLXND1, BCLAF1,
CALU, ATF4, RNH1, ABCF3, UTP25, EPB41L1, B4GALT7, COL11A2, AKR1C1, DNAJC9, CLDN7, HDGFL3, ACSBG1, CSPG4, QTMAN, GABRA4, HLTF, LST1, BNC2, ARHGAP35, ADAMTS7, BCAT2, CELSR3, CD86, CROCC,
APEH, GSTZ1, F11R, NXT1, ATP6V0A2, ADCY2, CYLD, EHD1, ABCA5, GOLGB1, NOSIP, PPIG, PRKACA, BTC, IPO13, CNPPD1, ASGR2, ARFIP2, TMEM267, AP1M2, ESS2
